Set: LJP005 PC3 24H-torin-2-0.37
Species: Homo sapiens
Database: Enrichr library LINCS L1000 Chem Pert
Set type: genes differentially expressed after treatment with a drug or compound
Resource: https://clue.io/

Up-regulated or higher (102):
ABCG1, AGR2, ALDH1A1, AMIGO2, ANXA4, ATP9A, BHLHE41, C1RL, CBLB, CCN1, CCN2, CD55, CDKN1B, CEACAM6, CHGB, CTSA, DHRS3, DIAPH2, DKK3, DNAJC12, DUSP22, DUSP4, EGFR, EIF4B, ERBB2,
FABP4, FARP1, FOXO4, GADD45B, GLS, GOLGA8A, GOLGA8B, GPNMB, GPX3, HACD1, HLA-E, HSD17B11, HSPB7, HSPG2, IDS, IGBP1, IGFBP7, IKBKE, IRS2, LAMA3, LCN2, LDOC1, LETMD1, LIMCH1, LMO3,
MAFF, MFAP5, MGAT4B, MGP, MOXD1, MVP, MXRA7, MYL9, N4BP2L2, NOP53, NPIPA1, NPIPB3, NUPR1, OGT, OPTN, PAPSS2, PCP4, PHYH, PIK3IP1, PLCB4, POLD4, PRAF2, PRSS23, PRUNE2, PTGS2,
PXDC1, QPCT, RBKS, RSRP1, SAT1, SELENOP, SEMA3C, SKAP2, SLC25A6, SNHG32, SPATA20, SQSTM1, ST6GALNAC2, STAB1, STXBP1, SULF1, SYNM, TCEAL9, TFPI, TFPI2, TGFBR2, THBS3, TIMP3, TNFRSF21, TPP1,
TSPAN4, VAT1

Down-regulated or lower (116):
- CDKN3 (cyclin dependent kinase inhibitor 3)
- MYCBP (MYC binding protein)
- GLUL (glutamate-ammonia ligase)
- MCM7 (minichromosome maintenance complex component 7)
- PCLAF (PCNA clamp associated factor)
- RAD54B (RAD54 homolog B)
- CA2 (carbonic anhydrase 2)
- MCM2 (minichromosome maintenance complex component 2)
- PRIM1 (DNA primase subunit 1)
- SPC25 (SPC25 component of NDC80 kinetochore complex)
- ANPEP (alanyl aminopeptidase, membrane)
- GAL (galanin and GMAP prepropeptide)
- NDC1 (NDC1 transmembrane nucleoporin)
- MYBL2 (MYB proto-oncogene like 2)
- CCNA2 (cyclin A2)
- NUDT1 (nudix hydrolase 1)
- ZNF22 (zinc finger protein 22)
- KRT5 (keratin 5)
- DSCC1 (DNA replication and sister chromatid cohesion 1)
- PBK (PDZ binding kinase)
- FEN1 (flap structure-specific endonuclease 1)
- USP1 (ubiquitin specific peptidase 1)
- SFN (stratifin)
- SMC2 (structural maintenance of chromosomes 2)
- HBB (hemoglobin subunit beta)
- SORD (sorbitol dehydrogenase)
- ASF1B (anti-silencing function 1B histone chaperone)
- GATM (glycine amidinotransferase)
- MT1E (metallothionein 1E)
- CBR3 (carbonyl reductase 3)
- MCM4 (minichromosome maintenance complex component 4)
- DBF4 (DBF4-CDC7 kinase regulatory subunit)
- S100A8 (S100 calcium binding protein A8)
- HAT1 (histone acetyltransferase 1)
- TNFAIP6 (TNF alpha induced protein 6)
- DBI (diazepam binding inhibitor, acyl-CoA binding protein)
- PAICS (phosphoribosylaminoimidazole carboxylase and phosphoribosylaminoimidazolesuccinocarboxamide synthase)
- EIF1AY (eukaryotic translation initiation factor 1A Y-linked)
- H4C3 (H4 clustered histone 3)
- ALDOC (aldolase, fructose-bisphosphate C)
- RFC3 (replication factor C subunit 3)
- CLU (clusterin)
- CCNE2 (cyclin E2)
- SUV39H1 (SUV39H1 histone lysine methyltransferase)
- FAH (fumarylacetoacetate hydrolase)
- DDIT4 (DNA damage inducible transcript 4)
- BNIP3 (BCL2 interacting protein 3)
- LMNB1 (lamin B1)
- LMNB2 (lamin B2)
- GGCT (gamma-glutamylcyclotransferase)
- ANP32E (acidic nuclear phosphoprotein 32 family member E)
- ATAD2 (ATPase family AAA domain containing 2)
- TUBG1 (tubulin gamma 1)
- EZH2 (enhancer of zeste 2 polycomb repressive complex 2 subunit)
- TMPO (thymopoietin)
- EFHD1 (EF-hand domain family member D1)
- TOP2A (DNA topoisomerase II alpha)
- S100A9 (S100 calcium binding protein A9)
- PPP1R3C (protein phosphatase 1 regulatory subunit 3C)
- CDC7 (cell division cycle 7)
- SUB1 (SUB1 regulator of transcription)
- BHLHE40 (basic helix-loop-helix family member e40)
- S100A2 (S100 calcium binding protein A2)
- CYB5A (cytochrome b5 type A)
- MCM5 (minichromosome maintenance complex component 5)
- TK1 (thymidine kinase 1)
- HCAR3 (hydroxycarboxylic acid receptor 3)
- PLOD2 (procollagen-lysine,2-oxoglutarate 5-dioxygenase 2)
- AK4 (adenylate kinase 4)
- CDC6 (cell division cycle 6)
- BID (BH3 interacting domain death agonist)
- RAD51 (RAD51 recombinase)
- NEFH (neurofilament heavy chain)
- CDK2 (cyclin dependent kinase 2)
- LTF (lactotransferrin)
- MCM10 (minichromosome maintenance 10 replication initiation factor)
- CENPU (centromere protein U)
- AQP9 (aquaporin 9)
- NCAPH (non-SMC condensin I complex subunit H)
- MCM6 (minichromosome maintenance complex component 6)
- CDK1 (cyclin dependent kinase 1)
- USP7 (ubiquitin specific peptidase 7)
- POLE2 (DNA polymerase epsilon 2, accessory subunit)
- DLGAP5 (DLG associated protein 5)
- FANCI (FA complementation group I)
- MAD2L1 (mitotic arrest deficient 2 like 1)
- DTL (denticleless E3 ubiquitin protein ligase adapter)
- GBP1 (guanylate binding protein 1)
- TDO2 (tryptophan 2,3-dioxygenase)
- PHGDH (phosphoglycerate dehydrogenase)
- CA12 (carbonic anhydrase 12)
- SKP2 (S-phase kinase associated protein 2)
- TF (transferrin)
- AZGP1 (alpha-2-glycoprotein 1, zinc-binding)
- EBP (EBP cholestenol delta-isomerase)
- GINS2 (GINS complex subunit 2)
- RFC4 (replication factor C subunit 4)
- CNN3 (calponin 3)
- GINS1 (GINS complex subunit 1)
- MYBL1 (MYB proto-oncogene like 1)
- VRK1 (VRK serine/threonine kinase 1)
- ENO1 (enolase 1)
- DDX3Y (DEAD-box helicase 3 Y-linked)
- FGFR3 (fibroblast growth factor receptor 3)
- NREP (neuronal regeneration related protein)
- FASN (fatty acid synthase)
- SLC16A3 (solute carrier family 16 member 3)
- HSPA14 (heat shock protein family A (Hsp70) member 14)
- TYMS (thymidylate synthetase)
- CDC25A (cell division cycle 25A)
- CSTA (cystatin A)
- CACYBP (calcyclin binding protein)
- CKS1B (CDC28 protein kinase regulatory subunit 1B)
- OIP5 (Opa interacting protein 5)
- UCHL1 (ubiquitin C-terminal hydrolase L1)
- MCM3 (minichromosome maintenance complex component 3)
